# Bithionol-333 mg/kg in Corn Oil-Rat-Kidney-3d

Organism: Rattus norvegicus
Source: Enrichr library DrugMatrix
Set type: genes differentially expressed in rat or human cells and tissues after a compound
Resource: https://ntp.niehs.nih.gov/drugmatrix/

Up-regulated or higher (305):
Abca2, Abcb6, Abt1, Acaa1b, Acaa2, Acadl, Acadm, Acadvl, Acta2, Adi1, Agrn, Ahcy, Akr7a3, Alad, Ammecr1l, Ankmy2, Ankrd10, Anp32e, Anpep, Ap2m1, Araf, Atg101, Atp6ap2, Atp6v1c1, Baz1b,
Bdh2, Bola1, Bzw1, C18h18orf32, C1qbp, C5h1orf210, Calm2, Ccn2, Ccr5, Cdhr5, Cebpd, Cert1, Ces1c, Chmp6, Cib1, Cipc, Clcnka, Clk4, Clpx, Clybl, Cmbl, Cnn3, Cnot10, Cnppd1, Cops4,
Cops9, Cox14, Cpeb4, Cpq, Cpt1a, Crem, Cryab, Cstb, Ctsh, Cubn, Cul3, Cyb5a, Cyp1a1, Cyp2e1, Cyp4a8, Dab2ip, Ddi2, Depp1, Derl1, Dhrs11, Diaph1, Dis3l, Dlc1, Dnajb9, Dpp4,
Dsp, Dusp2, Ehhadh, Eif2s1, Eif3g, Emc3, Emcn, Entpd4, Epcam, Ephx2, Erlin1, Etf1, Etnk1, Ezr, Fam180a, Fam76a, Fam98a, Fcgr3a, Fhl1, Fkbp5, Fmc1, Fmo1, Fmo5, Fxyd2, Gadd45a,
Gadd45gip1, Gk, Glyatl2, Gnmt, Gpha2, Gpx3, Gstp1, Gucy1b2, H1f0, Hadh, Hbs1l, Herpud1, Hoga1, Hprt1, Hspa8, Hspbap1, Ibsp, Immt, Ints13, Ipo7, Irf7, Isyna1, Itpa, Ivns1abp, Jade1,
Jup, Katnbl1, Kcna2, Kgd4, Khdc4, Klc4, Krt7, Lage3, Ldha, Ldhb, Lmbrd1, Lmcd1, LOC120101643, Lrp2, Lsm10, Macroh2a1, Marchf6, Mat2b, Mccc1, Mcee, Minpp1, Mmp11, Mrpl16, Mrpl17, Mrps5,
Mtarc1, Mtarc2, Mtch2, Mtm1, Mtmr11, Nap1l4, Nat8f3, Naxd, Naxe, Ndel1, Ndufa10l1, Ndufa5, Ndufb11, Ndufb8, Nfe2l2, Nipsnap1, Nme3, Npc2, Nr1h4, Nupr1, Odc1, Osgin1, Pacsin2, Pan3, Papss2,
Pbld1, Pccb, Pck1, Per1, Pfdn1, Pgam1, Pgap6, Pklr, Pnpla2, Pnrc2, Pole4, Polr2g, Polr2i, Ppp1cb, Ppp1r1a, Ppp1r1b, Prodh2, Psma4, Psma6, Psmb3, Psmd5, Psme1, Ptcd3, Pyroxd2, Rab11a,
Rab17, Rab29, Rapgef5, Rbmx, Resf1, Rfc1, RGD1561181, RGD1564906, Rheb, Rhog, Rin2, Ripk4, Rita1, Rnf128, Rnf19a, Rpl10, Rpl12, Rpl21, Rpl23, Rpl6, Rps10, Rps15, Rps19, Rps3a, Rps6,
Rrad, Rraga, Rrp7a, RT1-Da, S100a1, S100a4, S100b, Sae1, Samm50, Sar1b, Septin4, Serbp1, Serp1, Serping1, Sf3b2, Slc17a5, Slc25a25, Slc25a33, Slc39a13, Slc45a3, Slc7a12, Smad5, Smagp, Snn, Snx5,
Sparcl1, Spcs3, Spp2, Sptlc1, Srrm2, Srsf5, St3gal6, Stt3b, Sub1, Swi5, Tceal9, Tcp1, Thnsl2, Timm13, Tln2, Tmem176a, Tmem252, Tmem256, Tmem50a, Tmlhe, Tmub1, Tnf, Tns1, Tob2, Tomm22,
Trap1, Trappc2, Trappc6a, Trim28, Trnt1, Tsc22d3, Tsku, Ttc1, Txndc15, Tyrobp, Ube2b, Ugdh, UGT1A6, Uqcrc2, Urod, Use1, Usp18, Usp2, Usp5, Vdac2, Vps29, Vps51, Wbp2, Wfdc2, Xpo1,
Xylb, Ythdf1, Ywhah, Zfp746, Zfx

Down-regulated or lower (295):
Aadat, Abhd14b, Acat1, Acss2, Acyp1, Adora3, Ak2, Ak4, Akr1a1, Akt2, Aldh6a1, Anp32a, Apcs, Apoe, Arf4, Arhgef12, Arid2, Aspa, Atp1b1, Atp5f1a, Atp5f1c, Atp5f1d, Atp5mc1, Atp5mc2, Atp5mc3,
Atp5mf, Atp5pb, Atp5po, Atp6v0e2, Baat, Bach1, Bcap31, Bckdhb, Bend5, Bex3, Bkgd, Bri3, Bsg, C13h1orf115, Calb1, Calm3, Calml4, Camk2n1, Cbx6, Ccl2, Cd74, Cdc42, Cfl1, Chd1l, Chpt1,
Cisd1, Cldnd1, Clta, Cltc, Cltrn, Cmc1, Cmpk1, Cndp1, Cnot2, Col4a5, Col6a3, Comt, Copz1, Cotl1, Cox5a, Cox7b, Crat, Crtap, Cryz, Cs, Ctnnal1, Cx3cl1, Cxxc5, Cycs, Dao,
Dcn, Ddc, Defb1, Dio1, Dpys, Dram2, Dstn, Dus1l, Dusp7, Eef1b2, Eef1g, Egf, Ehd1, Eif4g2, Etfb, Fahd2a, Fbln5, Fbp1, Fbxw5, Fibp, Fmo3, Folr1, Fos, Fth1, Furin,
G0s2, G6pc1, Gabarap, Gal, Galm, Gatad1, Gatm, Gc, Gclc, Gdi2, Ggh, Glb1, Glod5, Glul, Grhpr, Gstt3, Hao2, Hmga2, Hmgn1, Hsbp1, Hspa5, Hspe1, Iah1, Id2, Id3,
Idh3g, Igfbp5, Igsf11, Inhbe, Inmt, Itm2c, Kiaa1191, Pnp, Kti12, L3hypdh, Lactb2, Lamp2, LOC120102456, LOC302085, LOC690109, Ltap1, Lyz2, Mag, Mbd3, Mdh2, Mgp, Mgst1, Mims1, Morc3, Mpc1,
Mrfap1, Mrpl18, Mrpl27, Mrpl41, Msmo1, Mxd4, Ndfip1, Ndrg1, Ndufa3, Ndufb10, Ndufb5, Ndufb7, Ndufs2, Ndufv2, Nedd4, Ninj1, Nlgn2, Nme2, Nrep, Nudt4, Pabir1, Pacc1, Pah, Palm2akap2, Park7,
Pcbp1, Pdcd6, Pdcd6ip, Pecr, Pgk1, Phb2, Plbd2, Pllp, Polr2f, Pon2, Popdc2, Ppp2cb, Prdx1, Prdx2, Prelid1, Prmt2ip, Prph, Prxl2b, Psat1, Psmb4, Psmd2, Psmd4, Psph, Ptgds, Pts,
Rab11fip3, Rab5if, Rack1, Ran, Rbbp7, Rbm8a, Rexo2, Rfk, Rhcg, Rida, Rnasek, Rnf10, Rpl10a, Rpl29, Rpl32, Rpl35a, Rps11, Rps17, Rps8, Rpsa, Scoc, Sdhd, Selenof, Selenoh, Selenop,
Sephs2, Sert1, Sesn1, Slc16a1, Slc19a1, Slc22a1, Slc22a12, Slc22a18, Slc22a2, Slc25a3, Slc25a4, Slc25a52, Slc35b3, Slc3a1, Snrpb, Snw1, Sostdc1, Sparc, Sptbn1, Ssr2, Stmn1, Suclg1, Sult1c2a, Sumf2, Sumo3,
Sypl1, Tacr1, Tagln, Tagln2, Tbca, Tbce, Tceal8, Tgm2, Tgoln2, Thada, Timm17b, Timm23, Tjp1, Tm9sf2, Tmed10, Tmed2, Tmem183a, Tmem205, Tmem218, Tmem248, Tollip, Tpcn1, Tprg1l, Tpt1, Trappc2l,
Trim2, Trim35, Tsen34, Tuba1b, Tubb4b, Txn1, Txnip, Ugp2, Umod, Upb1, Uqcrh, Vdac3, Washc3, Wdr83os, Wsb2, Ybx1, Ybx3, Zfp36l1, Zfp469, Zfp638
